# CPC010 HCC515 6H-BRD-A68065211-10.0

Organism: Homo sapiens
Source: Enrichr library LINCS L1000 Chem Pert
Set type: genes differentially expressed after treatment with a drug or compound
Resource: https://clue.io/

Up-regulated or higher (94):
KHDRBS3, HSP90B1, PSMB5, NCR3, TAF1A, MAP2K2, HSPH1, IGHM, PLCE1, CPD, HNF4G, UBE3B, PTK2B, RTN3, GNA11, C2orf68, KANSL1L, SYNGR3, CENPC, ORC1, C5, KIF18B, DGCR11, ZNF586, NR0B2,
KAT7, MT1G, UTP14A, PATJ, PKLR, PDGFRA, ERBB3, TBC1D1, IFT122, SMYD3, KCNMA1, DICER1, NOX1, DTL, DUSP5, ITGA2B, ZNF10, BHMT2, ALDH1A3, CEP104, PHGDH, CCND2, CD40, KRT38, PAX4,
ARHGEF3, PRY, HIGD2A, PTN, CACNG4, PPP1CA, MEIS3P1, FOXC2, PLXNB2, AMZ2, ANKRA2, HIGD1B, IDH3B, ANXA2P1, MELK, ITGB5, HOMER2, CCL25, NREP, BSPRY, AASS, RAD50, MTMR7, ARL6IP1, CCR3,
TCP11L1, ANXA2P2, ITM2B, CD93, MPP3, CD44, NR0B1, HUS1, KLHL21, JPT2, DVL1, AK2, CEP76, NBR1, CD4, CAPRIN1, COPZ2, DDX28, FLJ42627

Down-regulated or lower (89):
ACO2, ACOT7, ACSBG1, ADAMTS7, ADAMTS8, ADAR, AKR1C1, ALDH6A1, ALDH7A1, AMDHD2, APPBP2, AQP1, ARID3B, ARRB2, ASAP3, ASB1, ASIC2, ASMT, ATF4, ATP2B1, ATP5PD, ATP9A, ATXN7L1, AURKA, BABAM2,
BAD, BCL7A, BHLHE40, BICD2, BLNK, BLOC1S1, BNIP3L, BRF2, BTC, CACNB1, CAD, CALCB, CALM1, CALU, CASP10, CAV1, CCL18, CCL5, CD55, CD6, CETP, CLN3, COPS7B, COPS8, CPNE6,
CPOX, CSTF1, CTSE, DAXX, DNASE2, DYNLL1, EHD1, EHMT1, ELP5, EPAS1, ERG, ESS2, ETV5, EXOSC2, FBLN1, FLOT1, GATA3, GHRHR, GJD2, GNAS, GPATCH8, HESX1, IL1R1, LBP, METRN,
MIR9-1HG, MTCL1, MTERF3, MYBL2, PCM1, PPIL2, PTPRC, REX1BD, RPP38, RRN3, RXYLT1, SMNDC1, STAT5B, TP53BP2
